Gene list: CRCGN012_HEPG2_24H:I16
Species: Homo sapiens
Database: Harmonizome dataset Carcinogenome Chemical Perturbation Carcinogenicity Signatures
Description: sodium 4-((e)-{5-methoxy-4-[(e)-(4-methoxyphenyl)diazenyl]-2-methylphenyl}diazenyl)benzenesulfonate 2.54 um perturbation at 24 h in HEPG2 (Carcinogenome)
Set type: small molecule perturbation
Association: gene-small molecule perturbation associations by differential expression of gene following small molecule perturbation
Measurement: gene expression by L1000 assay

Increased expression (35):
- NUDT9 (nudix hydrolase 9)
- STIMATE (STIM activating enhancer)
- GSTZ1 (glutathione S-transferase zeta 1)
- STK10 (serine/threonine kinase 10)
- MYLK (myosin light chain kinase)
- MLLT11 (MLLT11 transcription factor 7 cofactor)
- SQOR (sulfide quinone oxidoreductase)
- HERC6 (HECT and RLD domain containing E3 ubiquitin protein ligase family member 6)
- TMEM50A (transmembrane protein 50A)
- MAMLD1 (mastermind like domain containing 1)
- STAP2 (signal transducing adaptor family member 2)
- ANO1 (anoctamin 1)
- NOTCH1 (notch receptor 1)
- ADGRE5 (adhesion G protein-coupled receptor E5)
- UBQLN2 (ubiquilin 2)
- E2F2 (E2F transcription factor 2)
- CIAO3 (cytosolic iron-sulfur assembly component 3)
- P4HTM (prolyl 4-hydroxylase, transmembrane)
- ST3GAL5 (ST3 beta-galactoside alpha-2,3-sialyltransferase 5)
- RAB21 (RAB21, member RAS oncogene family)
- RPP38 (ribonuclease P/MRP subunit p38)
- VAV3 (vav guanine nucleotide exchange factor 3)
- MINDY1 (MINDY lysine 48 deubiquitinase 1)
- MCM3 (minichromosome maintenance complex component 3)
- NR1H2 (nuclear receptor subfamily 1 group H member 2)
- CHN1 (chimerin 1)
- SLC27A3 (solute carrier family 27 member 3)
- HOXA10 (homeobox A10)
- SNAP25 (synaptosome associated protein 25)
- CCL2 (C-C motif chemokine ligand 2)
- WDTC1 (WD and tetratricopeptide repeats 1)
- FPGS (folylpolyglutamate synthase)
- NPR1 (natriuretic peptide receptor 1)
- CRYZ (crystallin zeta)
- RABL3 (RAB, member of RAS oncogene family like 3)

Decreased expression (24):
ADI1, NISCH, SLC7A5, ABL1, CDC25B, SMNDC1, TSPAN4, DNAJA3, PLEKHJ1, TARBP1, DNTTIP2, PSRC1, PKIG, IARS2, ABCB6, FBXL12, CASC3, ASAH1, S100A4, NGRN, COMMD3-BMI1, DNAJB6, CRELD2, CXCL2
